CPC004 VCAP 6H-pizotyline malate-10.0
Homo sapiens, Enrichr library LINCS L1000 Chem Pert

Set type: genes differentially expressed after treatment with a drug or compound
Resource: https://clue.io/

Up-regulated or higher (31):
ALDH3B1, ARHGAP28, ARID4B, ASIC2, BATF, CA12, CEP72, DSG2, ETAA1, FRZB, IGF1R, ITIH3, LIMK2, MALT1, MAP2K2, MEIS3P1, MTMR7, NBR1, NOTCH1, PAK1, PLIN3, POLR1HASP, PPBP, ZNF783, ZNF79,
ZNF93, ZNHIT2, ZNHIT3, ZNHIT6, ZPBP, ZRSR2

Down-regulated or lower (14):
ALPK3, ANK1, APMAP, ATXN7L1, BNC2, CDC42, GOLT1B, HLA-DRA, PGRMC1, PTPRK, SNTB2, TCTN3, TMEM230, WASHC3
